Organism: Mus musculus
Source: Enrichr library HDSigDB Mouse 2021
Set type: gene signatures collected for Huntington's disease research
Resource: https://www.hdinhd.org/

Genes (389):
Abcg1, Abhd17c, Adam19, Adgrg1, Adgrg3, Adgrg5, Adora2a, Aff3, Ahctf1, Akap12, Akirin2, Ank1, Ankdd1a, Areg, Arhgap23, Arid3b, Arl4a, Arl5b, Atf3, Atg2a, Atp2b1, B3gnt5, Bach2, Bank1, Bik,
Btg2, Calhm6, Casz1, Cbarp, Cbfa2t3, Ccdc183, Ccl20, Ccl4, Ccnd2, Ccnh, Cd247, Cd300e, Cd55, Cd69, Cd7, Cd79b, Cd93, Cdc14b, Cdc42ep2, Cdc42ep3, Cdc42ep4, Cdkn1c, Cdkn2d, Cfap161, Chd1,
Chmp1b, Chrne, Cited4, Clk1, Clu, Cntf, Col15a1, Creb5, Crem, Csrnp1, Cth, Ctsw, Cx3cr1, Cyb5d1, Cytip, Dapk2, Ddit4, Dennd2c, Dennd3, Dmpk, Dmwd, Dnah17, Dnmbp, Dnttip2, Dusp1,
Dusp2, Dusp4, Dusp5, Eaf1, Ece1, Edn1, Efcab12, Efnb2, Egln3, Egr1, Egr3, Ehd1, Eif1, Eif2ak3, Eif4e, Epha2, Ermn, Ets1, Etv3, Etv3l, Ext1, Ezr, F2r, Fam117b, Fam222a,
Ffar2, Ffar3, Fgfrl1, Fmnl1, Fos, Fosb, Fosl1, Fosl2, Foxo1, Fzd4, G0s2, Gabarapl1, Gadd45b, Galnt3, Gch1, Gfi1, Gipr, Gjc2, Gk5, Gpcpd1, Gpr132, Gpr183, Gpr84, Gsto2, Gucy1a1,
Gucy1b1, Gzf1, Hbegf, Hcar2, Hecw2, Helz2, Hes1, Hip1r, Hsh2d, Id1, Ier2, Ier3, Iffo2, Ifi44l, Ifitm1, Ifitm2, Il1a, Il1b, Il1r2, Il1rap, Il23a, Il3ra, Inhba, Ipcef1, Iqsec1,
Irak2, Irf4, Irs2, Isg20, Itga2b, Itprip, Jag1, Jam3, Jmjd1c, Jmy, Junb, Jund, Kbtbd8, Kdm6b, Khdrbs3, Kif18a, Klf12, Klf2, Klf4, Klf5, Klhl15, Klrd1, Lbh, Lcp2, Lekr1,
Lif, Lmtk2, Loxl2, Lpar5, Lpcat1, Lrrc4, Lypd3, Malt1, Mansc1, Map2k3, Map3k8, Mapk7, Mapk8ip1, Marcksl1, Mcl1, Med12l, Mef2d, Mefv, Meltf, Mfap3l, Mgam, Midn, Mir221, Mir22hg, Mir23a,
Mir29a, Mllt11, Mmp25, Mn1, Mxd1, Myadm, Mybl1, Mylip, Myom2, Naf1, Nampt, Ndel1, Neat1, Nedd9, Neo1, Nexn, Nfil3, Nfix, Nfkbid, Nfkbiz, Niban3, Nkd1, Nkx3-1, Nlgn3, Nlrp3,
Noct, Npr2, Nr1d1, Nr4a1, Nr4a2, Nr4a3, Nrarp, Ntng2, Nuak2, Olr1, Osm, Otud1, P2ry12, P3h2, Pde1c, Pde2a, Pde4b, Pde4d, Peli1, Peli2, Per2, Phactr1, Phkg1, Phlda2, Phldb1,
Pip5k1b, Pitpnm2, Plaur, Plcb1, Plcxd2, Pld4, Plk2, Plxna4, Pmaip1, Pmepa1, Pnp, Pnpla8, Polr1f, Ppcdc, Ppif, Ppm1j, Ppp1r15a, Ppp1r16b, Ppp1r3b, Prmt9, Ptgs2, Ptprs, Purb, Rab37, Rab39b,
Rabgef1, Ranbp2, Rara, Rasgef1b, Rasgrp2, Rassf5, Rbks, Rec8, Relt, Rem2, Rgs1, Rgs2, Rhob, Rhoh, Ripk2, Ripor2, Rnu11, Rora, Rrp12, Runx1t1, Rybp, Samd4b, Schip1, Scnn1a, Sell,
Septin1, Serpinb9h, Setbp1, Sez6l, Sft2d3, Sh2d6, Sh3bp4, Shisal2a, Sik1, Ski, Slc16a6, Slc22a4, Slc24a4, Slc25a37, Slc2a3, Slc38a1, Slc38a5, Slc7a5, Smad3, Smagp, Smim5, Snai1, Socs2, Sox6, Spacdr,
Spag1, Spag5, Spata13, Spib, Spns3, Spock2, Stard5, Stk17b, Stx11, Stx1a, Syne2, Tagap, Tal1, Tamalin, Tbc1d7, Tent5c, Tet2, Tex14, Tgif1, Thap2, Thbd, Tiparp, Tle3, Tmcc2, Tmem154,
Tmem217, Tmem52b, Tmem71, Tmem8b, Tnfaip3, Tnfrsf12a, Tnfsf10, Tnfsf14, Tnfsf15, Tnfsf8, Tppp3, Traf4, Trem1, Treml2, Trib1, Trib2, Trim58, Trim62, Trmt6, Tsc22d2, Tspan9, Tspoap1, Tspyl2, Ttc19, Ulk1,
Upp1, Usp36, Vegfa, Vipr1, Vps37b, Wee1, Ypel5, Zap70, Zbp1, Zbtb43, Zc3h12a, Zdbf2, Zeb1, Zfp36

Set: Genes Down-Regulated In Macrophages Vs Monocytes PMID28671693
Study: PMID:28671693
